Organism: Homo sapiens
Source: Enrichr library LINCS L1000 Chem Pert
Set type: genes differentially expressed after treatment with a drug or compound
Resource: https://clue.io/

Up-regulated or higher (81):
- AAGAB (alpha and gamma adaptin binding protein)
- ADAMTS7 (ADAM metallopeptidase with thrombospondin type 1 motif 7)
- ADRA1A (adrenoceptor alpha 1A)
- AK2 (adenylate kinase 2)
- AKAP8L (A-kinase anchoring protein 8 like)
- AKR1C1 (aldo-keto reductase family 1 member C1)
- APEH (acylaminoacyl-peptide hydrolase)
- ARPC2 (actin related protein 2/3 complex subunit 2)
- ASPN (asporin)
- ATP6V0A1 (ATPase H+ transporting V0 subunit a1)
- BIRC5 (baculoviral IAP repeat containing 5)
- C5 (complement C5)
- CA14 (carbonic anhydrase 14)
- CAP2 (cyclase associated actin cytoskeleton regulatory protein 2)
- CAPG (capping actin protein, gelsolin like)
- CCKBR (cholecystokinin B receptor)
- CD163 (CD163 molecule)
- CEP76 (centrosomal protein 76)
- CEP97 (centrosomal protein 97)
- CLN5 (CLN5 lysosomal BMP synthase)
- COPS7B (COP9 signalosome subunit 7B)
- COQ8A (coenzyme Q8A)
- CPNE6 (copine 6)
- CPOX (coproporphyrinogen oxidase)
- CRYGB (crystallin gamma B)
- CRYGC (crystallin gamma C)
- DDX19A (DEAD-box helicase 19A)
- ENDOU (endonuclease, poly(U) specific)
- ERBB3 (erb-b2 receptor tyrosine kinase 3)
- ETHE1 (ETHE1 persulfide dioxygenase)
- FAM234B (family with sequence similarity 234 member B)
- FERMT2 (FERM domain containing kindlin 2)
- FKBP1A (FKBP prolyl isomerase 1A)
- GABBR2 (gamma-aminobutyric acid type B receptor subunit 2)
- GMDS (GDP-mannose 4,6-dehydratase)
- H2BC8 (H2B clustered histone 8)
- HMBS (hydroxymethylbilane synthase)
- HTR5A (5-hydroxytryptamine receptor 5A)
- INF2 (inverted formin 2)
- INPP5B (inositol polyphosphate-5-phosphatase B)
- ITGB1BP1 (integrin subunit beta 1 binding protein 1)
- JMJD7 (jumonji domain containing 7)
- KDM4A (lysine demethylase 4A)
- KIRREL1 (kirre like nephrin family adhesion molecule 1)
- KRT10 (keratin 10)
- LDOC1 (LDOC1 regulator of NFKB signaling)
- LHCGR (luteinizing hormone/choriogonadotropin receptor)
- LMO4 (LIM domain only 4)
- MEAK7 (MTOR associated protein MEAK7)
- MIS18A (MIS18 kinetochore protein A)
- NPM1 (nucleophosmin 1)
- NPM3 (nucleophosmin/nucleoplasmin 3)
- NRG1 (neuregulin 1)
- PAGR1 (PAXIP1 associated glutamate rich protein 1)
- PIN1P1 (peptidylprolyl cis/trans isomerase, NIMA-interacting 1 pseudogene 1)
- PIP4K2A (phosphatidylinositol-5-phosphate 4-kinase type 2 alpha)
- PLPBP (pyridoxal phosphate binding protein)
- PLSCR2 (phospholipid scramblase 2)
- PODXL (podocalyxin like)
- PPP2R5B (protein phosphatase 2 regulatory subunit B'beta)
- PPP2R5D (protein phosphatase 2 regulatory subunit B'delta)
- PRX (periaxin)
- PTK2B (protein tyrosine kinase 2 beta)
- RIMS2 (regulating synaptic membrane exocytosis 2)
- SERPINB13 (serpin family B member 13)
- SLC27A3 (solute carrier family 27 member 3)
- SLC29A1 (solute carrier family 29 member 1 (Augustine blood group))
- SNTB2 (syntrophin beta 2)
- SOD2 (superoxide dismutase 2)
- SPINK2 (serine peptidase inhibitor Kazal type 2)
- SRC (SRC proto-oncogene, non-receptor tyrosine kinase)
- TBC1D1 (TBC1 domain family member 1)
- TEF (TEF transcription factor, PAR bZIP family member)
- TIAM1 (TIAM Rac1 associated GEF 1)
- UBL5 (ubiquitin like 5)
- ZNF839 (zinc finger protein 839)
- ZNF93 (zinc finger protein 93)
- ZNRF4 (zinc and ring finger 4)
- ZP2 (zona pellucida glycoprotein 2)
- ZRSR2 (zinc finger CCCH-type, RNA binding motif and serine/arginine rich 2)
- ZZEF1 (zinc finger ZZ-type and EF-hand domain containing 1)

Down-regulated or lower (49):
CAPNS1, ASAP3, KPLCE, CYP51A1, DNTTIP2, CEP83, KIR3DL1, BRD4, FGFR2, IMPG1, NOSIP, POLD4, C6orf62, APOBR, EIF4B, MAPKBP1, NTRK2, APOOL, AAK1, SUGCT, CYP3A43, MAN2B1, SLC14A2, TNFRSF21, HCG4B,
DENR, GPATCH8, KIF14, CR2, H4C4, VGLL4, NCK2, COG7, ADCY2, DOCK6, FAM120A, IPO13, ABHD2, TMCO1, PRLH, BMP7, PMP22, C1QBP, CDKN1A, RADX, GRK3, STX1A, FAHD2A, BDH2

Gene set: CPC006 MDST8 6H-BRD-K68548958-20.0
